Organism: Homo sapiens
Source: Enrichr library Diabetes Perturbations GEO 2022
Set type: genes differentially expressed in disease samples or models against controls
Resource: https://appyters.maayanlab.cloud/#/Gene_Expression_T2D_Signatures

Up-regulated or higher (176):
RNF212, GSTT2, TRIO, SDF2L1, PYCR1, REG3G, GJB2, LARP1, TCEA3, GPER1, LGI1, B4GALT4, F2, VIPR2, CHAD, RFNG, PGF, MYO15B, IFI27, XAF1, KLF15, ITIH2, FKBP11, SESN1, SCN4B,
SMPDL3A, GRPR, REG3A, LCMT1, GABRA4, EIF4EBP1, AASS, HGFAC, IL22RA1, ITIH4, PIGA, RTP4, CRELD2, CCKBR, GSTK1, GBGT1, SLC7A1, PTGER4, LCAT, PTGER3, RPP25L, SLC37A1, RNF225, FETUB, CLEC2D,
PLA2G1B, TOMM5, SNTB1, BET1, GGT1, CCDC134, LIFR, NUP62CL, ARL5B, LGALS9, LGALS1, DERL3, PON2, RCL1, AGR2, MYO18B, ZBTB16, SLC7A3, SDC2, CYTL1, ISCU, RSPH1, HK2, SHMT2, ARHGEF26,
FAT3, SLC25A16, SLC35H1, TMEM150A, GPT2, SLC17A9, CYP39A1, C1RL, ADM2, CHP1, GALNT3, DENND4A, IYD, SLC7A6, TAF4B, GUCD1, ALDH1L2, SLC10A5, GSTM2, CHAC1, USP2, SLC16A7, B2M, KRT73, C4B,
MSLN, P2RY14, FGL2, ARG2, TNFRSF21, SLC1A2, PRR15L, TANK, MPZL2, UMOD, TMC5, GGTA1, IFIT3, GSTM3, NUDT4, P2RY1, EEF1E1, CMTM7, HSD17B13, LGALS2, NFASC, TC2N, SLC39A14, MTHFD2, PAH,
HS3ST3B1, BAIAP2L1, DNAJC28, PDLIM1, SLC7A11, PHTF2, SERPINA10, CMC2, ACADSB, BTF3, TAF1D, HERPUD1, BANF2, PDE5A, BST2, RAPH1, GJB1, PEX11A, GCAT, IFI44, UQCR11, CISH, HPGD, CTH, B4GALT1,
FGF21, SLC39A11, SYVN1, SLC39A5, GDA, GNMT, PON3, NDUFA7, OAS2, FBP2, SLC1A5, PIK3C2G, ERBB2, HABP2, PNLIP, MSRB1, MRPL13, PSAT1, EHHADH, XK, SH3BGRL2, GGH, TTC17, ASB11, OXSM,
NLRC5

Set: GSE41203 NOD 2Wk NonObeseDiab Mm Chip Islets
Study: GSE41203
